Organism: Homo sapiens
Source: Harmonizome dataset NIBR DRUG-seq U2OS MoA Box Gene Expression Profiles
Set type: drug perturbation
Association: gene-drug perturbation associations by differential expression of gene following drug perturbation
Measurement: gene expression by RNA-seq

Increased expression (4):
- NT5DC2 (5'-nucleotidase domain containing 2)
- TRAP1 (TNF receptor associated protein 1)
- PGP (phosphoglycolate phosphatase)
- GAPDH (glyceraldehyde-3-phosphate dehydrogenase)

Decreased expression (1):
SH3PXD2B

Set: BA-65-YU25_10uM
Dose=10uM, 5-Methyl-2-(2',4'-dichloro-3'-methylanilino)phenylacetic acid, Cyclooxygenase-2 Inhibitors targeting PTGS2 (Novartis, 23642285)
Link: https://pubchem.ncbi.nlm.nih.gov/compound/23642285
